Organism: Homo sapiens
Source: Enrichr library LINCS L1000 Chem Pert
Set type: genes differentially expressed after treatment with a drug or compound
Resource: https://clue.io/

Up-regulated or higher (37):
- CHN1 (chimerin 1)
- CTTN (cortactin)
- MATN2 (matrilin 2)
- JUN (Jun proto-oncogene, AP-1 transcription factor subunit)
- MSMO1 (methylsterol monooxygenase 1)
- HMGCS1 (3-hydroxy-3-methylglutaryl-CoA synthase 1)
- LDLR (low density lipoprotein receptor)
- NDNF (neuron derived neurotrophic factor)
- WNT5A (Wnt family member 5A)
- LPIN1 (lipin 1)
- MAL (mal, T cell differentiation protein (MAL blood group))
- GADD45A (growth arrest and DNA damage inducible alpha)
- IGFBP2 (insulin like growth factor binding protein 2)
- CRISPLD2 (cysteine rich secretory protein LCCL domain containing 2)
- FOSL1 (FOS like 1, AP-1 transcription factor subunit)
- PHLDA1 (pleckstrin homology like domain family A member 1)
- IL1R2 (interleukin 1 receptor type 2)
- PEG3 (paternally expressed 3)
- AMDHD2 (amidohydrolase domain containing 2)
- COL6A2 (collagen type VI alpha 2 chain)
- ENO2 (enolase 2)
- MAMLD1 (mastermind like domain containing 1)
- PAPSS2 (3'-phosphoadenosine 5'-phosphosulfate synthase 2)
- FXYD2 (FXYD domain containing ion transport regulator 2)
- H1-0 (H1.0 linker histone)
- KLF6 (KLF transcription factor 6)
- CKB (creatine kinase B)
- CXCL12 (C-X-C motif chemokine ligand 12)
- PLPP3 (phospholipid phosphatase 3)
- DCN (decorin)
- BEX3 (brain expressed X-linked 3)
- PALLD (palladin, cytoskeletal associated protein)
- FDFT1 (farnesyl-diphosphate farnesyltransferase 1)
- RAMP1 (receptor activity modifying protein 1)
- SCGB1D2 (secretoglobin family 1D member 2)
- DUSP5 (dual specificity phosphatase 5)
- FLNA (filamin A)

Down-regulated or lower (51):
ADIPOQ ADRB2 AKR1C1 AKR1C2 ANXA1 BAMBI CD14 CD163 CD38 CFB CSF2RB CXCL10 CYP4B1 DDIT4 DHRS3 EFEMP1 ERAP2 FABP4 FABP5 FNDC3B HMGA2 ID1 ID3 KANK1 KRT17
KRT5 LGR5 PDCD4 PDLIM5 PRKAR2B PRKCH PSMB10 RAD51C RAPGEF2 RARRES1 RGS1 S100A8 S100A9 SCD5 SH3BGRL SLC4A4 SRI TCF4 TFPI2 TNFSF10 TRIM29 TSC22D3 VTCN1 WIF1 YWHAE
ZFP36L2

Gene list: LJP005 BT20 24H-SB590885-10
